Cell-essential genes in CAL-72
Homo sapiens, BioGRID ORCS

Genes with a Scaled Bayesian Factor (BF) greater than 0 were identified as fitness genes (hits) for this cell line in this CRISPR screen. The modified BAGEL analysis computed gene-level BFs by the sgRNAs by averaging them instead of summing them. A 5% FDR threshold was used.

Cells: CAL-72 (Osteosarcoma Cell Line)
Setup: Timecourse, 14 Days
Phenotype: cell proliferation
Library: Human CRISPR Library v.1.1 (CRISPRn, knockout, Cas9)
Format: Pool, negative selection
Genes scored: 17995
Analysis: BAGEL
Hit criterion: Score.1 (Bayes Factor) > 0.0
Study: Behan FM (2019), PMID 30971826

Hits (877):
NDUFC2-KCTD14, FAM86B1, HNRNPK, RPS15, PUF60, NRDE2, PHB1, SF3A3, SRP54, SMU1, SNRPD3, UBL5, SNRPE, SF3B3, RPS28, RPL21, RAN, PSMA6, PSMA2, PRPF38A, PLK1, SNU13, CSE1L, CHMP4B, CDC27,
LSM3, RPL18A, DARS1, RPL13, H2BC7, CCT6A, PRPF19, SF3B5, HMGCS1, KIF18A, POLR2L, PAFAH1B1, EIF4A3, PCNA, NAA38, DUT, RPA1, CDC16, PSMD11, GTF2B, POLR2G, KIF11, CTDP1, SNRPA1, TRAPPC3,
WDR33, RBMX, LSM5, SNRPD1, WEE1, COPB2, PHGR1, ANAPC1, PRELID3B, POLR2C, SNRPF, BANF1, HINFP, GSPT1, BCL2L2-PABPN1, LSM7, NARS1, RPL10A, RTF2, RPL11, RBM17, RRM1, EPRS1, BUD31, RPL30,
THOC2, RPL3, RPS7, CHMP2A, PPIL2, POLD1, POLR2F, SRSF2, RPL8, RPA3, RGPD6, LSM4, TXNL4A, LSM2, CRNKL1, SART3, POLR2A, SRSF3, RPS19, NSF, CDC23, EIF1AX, SEC61A1, SAP30BP, XAB2,
PSMA7, RPL36, RPL37A, RPL31, PSMB4, PSMB2, DYNC1I2, NUTF2, RPS3, AARS1, MFAP1, NPIPA5, H2BC9, COPA, EFTUD2, H2BC3, SF1, MED11, RRM2, ARF4, ERH, SS18L2, PSMB3, SPDL1, CDC123,
SF3B6, USP39, TUT1, SKA1, PSMB1, EIF2S3, DONSON, PRELID1, AURKB, CHEK1, TICRR, LARS1, VCP, ECD, AQR, KPNB1, ISCU, POLR2B, RPL15, RPL34, CCT8, RPL6, CKAP5, PSMC4, PSMC6,
POLR3A, RPS23, SNRPG, TCP1, POLR2D, SNRPD2, RPL32, NAPA, MAD2L1, RPS24, RPS25, HSPE1, RPS14, TIMM13, PSMB7, FBXO5, POLR3B, NUDT21, PLA2G10, HAUS3, U2AF2, SRSF1, POLE2, YJU2, U2AF1,
SEC61G, POLR2H, SNAPC1, ARFRP1, ZNG1C, IGBP1, NCBP2, TIMM23, SRSF7, TUBB, DNAJC11, CACTIN, SUPT16H, GTPBP4, UBA52, CDC20, GTF2A2, SPANXN4, SDE2, ATR, KIN, PAM16, COX19, RNF113A, RPL23,
SMNDC1, H2BC4, TARS1, PSMC3, RPS11, RPAIN, POLR3F, SPC24, PPP3CB, HNRNPC, COPS5, SF3A1, PHAX, CDC45, INTS11, FBXO42, PSMD12, CENATAC, SLU7, ZBTB11, IARS1, FGFR1, XRCC6, CLP1, ANAPC2,
PHF5A, COPS2, DDX56, RPS21, SNRPB, HNRNPU, H2AC14, VPS28, POLR1F, UBE2I, CCT2, H3C13, SBDS, CIAO3, TIMM44, NUP160, AMY1B, MED28, FAM133A, PRPF8, CDC7, SAMM50, RHEB, VARS1, RPS5,
MEPCE, SENP6, RPL27A, CDT1, GTF2E2, SF3A2, RBM14, ALG11, POTEI, ANAPC4, KARS1, RAD21, KRTAP5-7, MCM10, SON, RPS9, TRAPPC8, UBA1, RPL5, RPAP1, GSK3B, PSMD3, CCT3, SUPT6H, SEM1,
EIF2S1, SSU72, SNRNP200, ORC6, CHAF1B, NRF1, TRMT112, GPN1, CDK1, CCT7, U2SURP, MED31, NCAPH2, RPL36A, PSMA5, RAD17, UBB, RBM22, COPZ1, CDC5L, USPL1, MTBP, CCNK, NSL1, USP7,
NUP93, HCFC1, MAP2K4, POLR2E, NEDD1, PGAM4, NOP58, RPS18, IK, NUP214, NUP88, KAT8, SPC25, PSMD7, USP37, BNIP3, PSMA4, RBX1, SNAPC3, PFDN1, KANSL2, PPP1R7, HNRNPL, OPA1, PSMD14,
RPS20, RBM25, DDB1, EXOSC6, TSR2, RPL4, FAM32A, RPS8, LSM6, RHOQ, SYS1, CDK9, CPSF2, RPS6, MED7, CCT5, LCE3D, BUD23, PSMD1, RRN3, PFDN6, PNN, ARPP19, PRPF4, ARHGAP11A,
LCE1E, SLC25A40, MAK16, DBR1, ANKLE2, CENPN, ACTL6A, NOL8, IQCB1, IPO7, UBE2L3, CCNB1, MED17, MBD3L3, NUBP1, FZR1, MED6, HNRNPH1, EIF2B4, RCC1, RNPS1, MED4, TBCA, PSMD6, CHAF1A,
SF3B1, SNAPC2, RBBP6, SMC4, TXNL4B, ANAPC5, SMC6, SF3B2, SETD1A, SAP18, ARCN1, RPS12, INTS4, SRCAP, DHX8, POLR2I, RFC5, TOPBP1, PISD, GPX4, NOP56, RUVBL2, TCEAL9, TSG101, CWC22,
SNW1, KRTAP9-4, WDR70, PSMC1, RPL35, COPE, CFAP298, SARS1, EEF2, CUL3, NUF2, LLPH, PPP2R2A, EEF1A1, EIF3B, RCOR1, KIF4A, UBE2C, VDAC2, RSL1D1, RPS15A, NKAP, CCNA2, LUC7L3, UBE2N,
THOC1, CDCA5, INTS9, C12orf75, SNAPC4, CENPE, YKT6, RUMY4, FCGR1BP, PFDN2, TIPARP, LGI1, QARS1, RPRD1B, MIS12, SYF2, HTATSF1, RPL38, DCTN5, EIF3I, HAUS1, SDAD1, PMPCA, UBE2H, KNL1,
NUP133, RPL35A, RPL24, CMC2, CENPW, PPP2R1A, PPP2R3C, TIPIN, NUP85, RNGTT, CARS1, COX20, INO80, ALYREF, RPL14, SKP1, CTR9, EEF1B2, DHFR2, PKMYT1, IFNA4, YWHAE, UTP11, GNL3, RPA2,
BORA, MZT1, PSMB5, POLE, POMP, RCN2, RACGAP1, WDR82, SUCLA2, PSMD2, RBBP4, DHX15, NUCKS1, HORMAD2, TUBA1C, GBF1, UGT1A5, DEFB106B, UBR4, SPANXN3, RPL23A, NDC80, EIF2S2, VTI1B, TRAPPC11,
ZNG1A, MPPE1, RAD52, RFC4, BTAF1, RANGAP1, DDX50, NUP98, HAUS8, DENR, CTCF, NHLRC3, PCF11, ELOB, SF3B4, RPL12, TAF1, TOP2A, DYNC1H1, ARIH1, UPF2, TRIM37, DAD1, LCE1A, RPLP0,
GLRA2, POLA2, CCDC43, ETFRF1, EIF2B2, PPP1R10, EAPP, COPG1, BRF2, CHERP, FCF1, H2BC15, EIF2B1, EMC1, CDC40, H2BC13, CDC6, CLNS1A, NAA50, PPP1R11, MAD2L1BP, SOX2, KRTAP9-2, RPS16, RIOK1,
FAAP24, NUP155, GMNN, RWDD4, MAGED4B, WDR43, ANAPC11, GTF2H1, DHX16, PRPF38B, SUPT5H, NCAPD2, PDCD5, H2BC11, CPSF3, SKA2, BOLA3, PALM2AKAP2, KRTAP5-10, TMEM184C, ESS2, RPS13, FXN, GTF2E1, DYNLRB1,
DDX47, TNPO3, EIF4E, RFC1, NAE1, VGLL3, SLC9B1, EXOSC7, IPO11, GGPS1, SURF6, ZNF407, CDADC1, UEVLD, MED27, EXOSC9, PPP1CB, PCID2, ELOC, SNRNP70, HSPA5, PRKRA, SMC1A, GABARAP, NPM1,
PSMC2, RPL17, RPS27A, TPR, ITGAV, MAT2A, HSF2, RPL19, STXBP3, RNF20, ATP5MJ, MAGEA2, RPL27, CHCHD3, CELSR2, UBE2V1, RPS2, MDN1, CFLAR, FARSB, BRD4, CAB39, OLA1, TRAPPC2, RPL7,
SHLD1, H2AC17, GARS1, DDX21, TRIAP1, FKBP1A, KIF20A, TONSL, TANGO6, POLD3, EIF3C, HESX1, H3C14, ZNF585A, H2AC6, GFPT1, DDX59, UBAP1, DEFB129, SCFD1, SGO1, SEH1L, DYDC2, PNPLA8, HAS2,
SUDS3, NIT2, ZNF484, TCEAL7, ESPL1, CIAPIN1, SCAF1, KLB, PRPF18, ATL1, TRAIP, PCDHGB1, CDC73, IFT88, EIF3A, ELL, MAP1LC3B, ZNF207, CHCHD4, RNF8, CARS2, PPL, EIF2B5, SART1, MAD2L2,
FMC1-LUC7L2, ARL1, RPL13A, MCTS1, TBC1D3F, HNRNPH3, MORN2, FBL, AGR3, PMCH, THOC7, CCDC38, SIN3A, SKAP2, TP53RK, DHDDS, PCBP1, DSEL, ZBTB41, SRPRA, RPRD1A, CINP, AHCTF1, TIMM8A, CMIP,
CCNT2, GHITM, MRTO4, KLF16, ZNF823, MASTL, COIL, BTBD7, GINS1, CNOT1, ZNF69, GGTLC1, SGCD, POLR2K, ACAP2, SETDB2, RUVBL1, PPIL4, NOL9, TDO2, CLSPN, PPWD1, IL23A, HUWE1, NUDT4,
SLFN12L, PCMTD2, MCM3AP, MIX23, RAC1, RPP40, ANGPT1, IFNA5, NUCB2, UQCRFS1, EIF2B3, RGPD2, RPLP1, GALK2, AKIRIN2, DAZL, PRKAG1, HAUS7, TAF12, RPS4X, RARS1, FCER1A, REV3L, FAR2, SRSF5,
INTS8, ABCB1, PPP1CA, STRAP, SNRNP35, H1-2, SNTA1, DHX9, LRRC37A3, CAMK2B, CFAP47, ZNF285, RPF2, SRP9, NEDD8, AURKA, PRPF6, CFH, PRPF40A, MRPS5, FBXO25, APIP, HEPN1, MANF, DYNLL1,
CNGA1, AK6, SEC14L2, MPHOSPH8, ZRANB2, AKAP3, TOR1AIP2, EXOSC3, ZMAT2, MRPL45, ZDHHC18, UPF1, SCAF11, EIF3G, RAD51, SMC5, ICE1, KRTAP4-11, C2orf76, ISY1, ARHGAP11B, RBM48, UBE2D3, UTP4, ZNF564,
C19orf53, MED30, EIF3H, RPLP2, HSPE1-MOB4, WDR5, TTK, DKC1, TAF4, RBM7, EIF4E2, TFPI, LYRM4, ALDOA, COMMD3, ZNF431, MATR3, RANBP1, ATP6V1D, NCOR1, POLR1C, NCK1, CARM1, H2AC7, TUBGCP6,
KERA, LIG1, POLA1, AAMP, ERLN, GTSE1, MTREX, NSMCE3, FAM133B, H2AJ, RPE, CDK11A, SMG1, BIRC5, DCTN6, ANXA3, XRN2, GINM1, H2BC8, COMMD8, ABHD13, YARS1, SLC25A33, RTEL1, COPS4,
TTC19, CRKL, SUGT1, AP3S1, HMGCR, FAAP20, SMC1B, NUP153, SNRPB2, LPAR6, CCNYL1, SSB, NEK5, NUP54, NAA15, CRIPT, YAE1, GEN1, HAPSTR1, KRTAP5-6, TAS2R10, COPS8, BPTF, RPSA, ZNF98,
GOT2, E2F7
